Organism: Homo sapiens
Source: Harmonizome dataset CMAP Signatures of Differentially Expressed Genes for Small Molecules
Set type: small molecule perturbation
Association: gene-small molecule associations by differential expression of gene following small molecule perturbation
Measurement: gene expression by microarray

Increased expression (100):
ACRV1 ADAM22 AHNAK2 ALDOB APOL6 AQP7 ARG1 ARSD BORCS6 C3AR1 CASP2 CCDC69 CD8A CFLAR CPA1 CYP17A1 CYP1A1 DICER1 DMPK DNAJC16 DNALI1 DRICH1 ECM1 ERCC2 FAS
FGD1 FHL1 FRMD1 GAD2 GCNT1 GGT1 GNG13 GPT GRIA4 HFE HOXA7 HPGD IDS IGLJ3 IMPG2 ITIH2 KCNAB1 KITLG LOXL3 LRRC40 LRRFIP1 LUZP4 LZTS3 MIR9-1HG MX1
NDN NDNF NEUROD4 NFATC3 NFKB2 NFKBIB NPR3 OLFM1 PCDH1 PCSK6 PDCD2 PGGHG PIGN PIK3IP1 PLCB2 PPARA PRB4 PRUNE2 PSAT1 PTCH1 PTK2B RALGPS2 RASGRP2 RETN RHBDD3
RORC RPS3A SCAND2P SELL SHANK1 SLC17A7 SLC2A4 SLC2A9 SLC34A2 SLCO1C1 SOS2 SOX21 SPAM1 SPRY2 STAC STAT2 TBC1D8 TBL1Y TRIM29 VAV2 VCX2 VNN2 VPS13D WNT16 ZNF532

Decreased expression (99):
- TCP10L3 (t-complex 10 like 3 (pseudogene))
- FBXO2 (F-box protein 2)
- ZNF862 (zinc finger protein 862)
- AZI2 (5-azacytidine induced 2)
- TBL1XR1 (TBL1X/Y related 1)
- EMSY (EMSY transcriptional repressor, BRCA2 interacting)
- ASH1L (ASH1 like histone lysine methyltransferase)
- RNF19B (ring finger protein 19B)
- CDC42EP1 (CDC42 effector protein 1)
- ZNF428 (zinc finger protein 428)
- PLEKHM2 (pleckstrin homology and RUN domain containing M2)
- SNX16 (sorting nexin 16)
- ZKSCAN3 (zinc finger with KRAB and SCAN domains 3)
- ZBTB48 (zinc finger and BTB domain containing 48)
- CGREF1 (cell growth regulator with EF-hand domain 1)
- LPXN (leupaxin)
- ATP13A2 (ATPase cation transporting 13A2)
- GUSBP3 (GUSB pseudogene 3)
- ZNF282 (zinc finger protein 282)
- ABHD17B (abhydrolase domain containing 17B, depalmitoylase)
- SRD5A3 (steroid 5 alpha-reductase 3)
- CEP85 (centrosomal protein 85)
- TRPM4 (transient receptor potential cation channel subfamily M member 4)
- LYPLA2P1 (LYPLA2 pseudogene 1)
- GSTM5 (glutathione S-transferase mu 5)
- KEL (Kell metallo-endopeptidase (Kell blood group))
- CA5BP1 (carbonic anhydrase 5B pseudogene 1)
- HMG20A (high mobility group 20A)
- EPHX2 (epoxide hydrolase 2)
- NLRX1 (NLR family member X1)
- EHHADH (enoyl-CoA hydratase and 3-hydroxyacyl CoA dehydrogenase)
- PC (pyruvate carboxylase)
- WASF1 (WASP family member 1)
- GNL3LP1 (G protein nucleolar 3 like pseudogene 1)
- LOC202181
- TUBA3C (tubulin alpha 3c)
- B3GNT4 (UDP-GlcNAc:betaGal beta-1,3-N-acetylglucosaminyltransferase 4)
- AHCTF1 (AT-hook containing transcription factor 1)
- CBLL1 (Cbl proto-oncogene like 1)
- PRRG1 (proline rich and Gla domain 1)
- MCOLN3 (mucolipin TRP cation channel 3)
- CCP110 (centriolar coiled-coil protein 110)
- USP27X (ubiquitin specific peptidase 27 X-linked)
- LRP5L (LDL receptor related protein 5 like (pseudogene))
- OSMR (oncostatin M receptor)
- FGF23 (fibroblast growth factor 23)
- GPR21 (G protein-coupled receptor 21)
- MAST3 (microtubule associated serine/threonine kinase 3)
- MUC3A (mucin 3A, cell surface associated)
- SIRT2 (sirtuin 2)
- ZNF324 (zinc finger protein 324)
- MYO1E (myosin IE)
- USB1 (U6 snRNA biogenesis phosphodiesterase 1)
- MMP2 (matrix metallopeptidase 2)
- TMEM121 (transmembrane protein 121)
- RAB27B (RAB27B, member RAS oncogene family)
- PCDHB3 (protocadherin beta 3)
- SEMA7A (semaphorin 7A (JohnMiltonHagen blood group))
- KCNN4 (potassium calcium-activated channel subfamily N member 4)
- PER3 (period circadian regulator 3)
- MAFB (MAF bZIP transcription factor B)
- TAF5L (TATA-box binding protein associated factor 5 like)
- TRIM68 (tripartite motif containing 68)
- SIX1 (SIX homeobox 1)
- IQSEC2 (IQ motif and Sec7 domain ArfGEF 2)
- GALK1 (galactokinase 1)
- FAM131A (family with sequence similarity 131 member A)
- SLC38A12 (solute carrier family 38 member 12)
- VASP (vasodilator stimulated phosphoprotein)
- WDR7 (WD repeat domain 7)
- ZNF350 (zinc finger protein 350)
- SIRT6 (sirtuin 6)
- ALG12 (ALG12 alpha-1,6-mannosyltransferase)
- ATAD5 (ATPase family AAA domain containing 5)
- IFT140 (intraflagellar transport 140)
- C1orf105 (chromosome 1 open reading frame 105)
- ZNF468 (zinc finger protein 468)
- CASZ1 (castor zinc finger 1)
- PALM (paralemmin)
- FAM114A2 (family with sequence similarity 114 member A2)
- GUCY1B2 (guanylate cyclase 1 soluble subunit beta 2 (pseudogene))
- LOC390998
- KCNN2 (potassium calcium-activated channel subfamily N member 2)
- NOCT (nocturnin)
- EEF2KMT (eukaryotic elongation factor 2 lysine methyltransferase)
- NPIPB15 (nuclear pore complex interacting protein family member B15)
- PCDHB8 (protocadherin beta 8)
- MAGEB2 (MAGE family member B2)
- MAP6D1 (MAP6 domain containing 1)
- NPFFR1 (neuropeptide FF receptor 1)
- STIM1 (stromal interaction molecule 1)
- TRPV6 (transient receptor potential cation channel subfamily V member 6)
- DNAJB2 (DnaJ heat shock protein family (Hsp40) member B2)
- FAM30A (family with sequence similarity 30 member A)
- SCAI (suppressor of cancer cell invasion)
- ZNF16 (zinc finger protein 16)
- FLCN (folliculin)
- SLC29A2 (solute carrier family 29 member 2)
- IFT81 (intraflagellar transport 81)

Gene list: hydralazine-2311
